Organism: Homo sapiens
Source: Harmonizome dataset LINCS L1000 CMAP CRISPR Knockout Consensus Signatures
Set type: gene perturbation
Association: gene-gene associations by differential expression of gene A following perturbation of gene B
Measurement: gene expression by L1000 assay

Increased expression (249):
GNAS, MX1, PROM1, CXCL8, CRYAB, PRAME, GAPDH, MGP, SLPI, ECM1, FHL1, RAMP1, HSPA1A, KLK11, SERPINB2, MAGEA3, MYBPC1, MMP7, TACSTD2, ALDH1A3, GABRP, SYNM, ALDH1A2, DEFB1, MAGEA12,
IL1RN, PLCB1, RRAGD, S100A9, GPX7, IGFBP2, S100A8, BCHE, CES1, TPPP3, EGFL6, CSRP2, HSPB8, NIBAN1, IFIT1, ADGRL2, CCL20, TFPI2, LCN2, KLK10, EMP1, KLHL41, SFRP1, DES, MEIS1,
FLRT3, APOD, NCAM1, IFI6, TMSB15A, VCAN, MX2, KRT23, OXTR, GULP1, PLTP, AGT, ADAMTS5, DKK1, CXCL1, TTN, IFI27, CKM, MAL, IFITM3, HOPX, ADAMTS1, SRPX, RFTN1, C3,
FN1, SERPINA5, TGM2, GUCY1A1, CXCL6, ARID4A, CDH2, CD14, SAMD4A, UBE2L6, RRAD, SMPX, FGB, PNMA2, SCEL, GEM, CNOT4, MYOZ2, ASPN, COX7A1, TNNC2, TUBA1A, TNNC1, COX6A2, S100A11,
ATF3, COL1A1, XIC, FGG, MT1X, KLK5, GALNT14, ACTA1, USP18, WASL, THBS2, CIAO2B, S100A12, EMX2, MAGEA4, NT5E, HAND2-AS1, CRNN, AKAP12, TGM1, ACTN2, OAS1, MT1E, TNFRSF10B, DHRS7,
VPREB1, HDLBP, ARMCX1, CX3CR1, CSRP3, PDLIM5, TNFRSF21, FRMD4B, SASH1, CD70, INPP4B, ISG15, FOSL2, DNAJB2, ACSL1, PNMA8A, G0S2, GAS7, FMO2, TACC2, TPST1, BBOX1, OAS2, DPT, TUBB6,
MEOX2, SPON2, DNMT3A, MYL1, SHFL, EIF4E2, BIN1, PEG10, MYD88, AZGP1, TMEM100, ELK3, IL1RAP, KRT13, CRCT1, SLC6A14, AQP1, RBMS1, ATP6V1F, SLC2A6, TMOD1, ANXA1, HTR2B, FILIP1L, CX3CL1,
HSPA6, AHNAK2, ACTG2, COL15A1, ASS1, KCNN2, STK26, SORBS1, GYPC, PCOLCE2, CALCOCO2, GPX3, ZBED2, ARHGEF6, MYL2, SLC24A3, CXCL5, ELOVL2, CTSL, KRT14, MARK4, ARHGDIB, ZFP36, DYNLL1, RELB,
A2M, MAGEA10, SOBP, LDB3, PFN2, IL1B, TM4SF1, MMP1, TBC1D1, HOMER2, SP100, PAM, VGLL4, SPRR3, LIF, PPP1R15A, ZIC1, MVP, COMT, MAGED1, VSIG4, MIA, MXRA7, MSLN, IRF7,
NFAT5, FMOD, MUC16, XAF1, TNFSF10, MT1F, C14orf132, PMAIP1, H2BC12, CHST11, MMP16, KRT15, ELOVL5, BCAT1, MSX1, IFITM2, SLN, SCPEP1, AHSA1, ATP6AP1, HERC5, CHMP2A, TSPAN7, TNNI1

Decreased expression (250):
CXCL9 ID1 CA2 JCHAIN MMP12 MAP7 IDO1 FST ADAMDEC1 TOX3 SIRT3 SPINT2 CPA3 IL7R SLC37A4 SLC39A8 HEPH NTS AKR7A3 LRRC15 CD40 CCNB1 PLXNC1 LSM5 KRT20
CLC OLFM1 PRKAR2B GALNT10 RXRA CGA CLCA1 CHN1 GPX2 XK MS4A12 TFRC DHRS11 SLAMF7 SLC38A1 SLC26A3 ARNT2 FTH1 FGFR3 GPA33 MARCKS MAP3K5 SDC1 TM9SF3 SCD
ZG16 POLG2 CXCL12 PLEKHF2 TBL1XR1 CXCL14 NVL HMGCS2 ITGA6 HSD11B2 CDH1 EPB41L4B ACSL5 PER3 MSH2 TMEM14B UGT2B17 SKAP2 SET FGL2 MAT2B CARMIL1 TFDP1 FCER1A HSD17B8
FCGBP TIMM22 GUCA2A LY75 PTP4A2 PAK1 EPHB2 CXCL11 LYZ CXCL13 NUCKS1 USP7 LITAF CRLF1 LARS1 PIGR EGLN3 NTRK2 SGPP1 THY1 CCL19 CXCL10 HMGB2 H2AZ1 ADIRF
FABP1 CTNND1 ARL6IP1 PIP5K1B TMEM38B ENPP2 TPD52 PARM1 ITPR3 MAD2L1 OIP5 KRT8 DNASE1L3 TFF3 GNAO1 CHP2 HELLS DNAJA3 COMP NELL2 FOXF2 CKS2 NOX1 ALDH2 ID3
ALDOA SELENBP1 CPS1 SEPTIN10 ENPP1 CDCA4 EVI2A ACOT7 TCFL5 SPINK4 MUC2 KDM5D IL2RG CDH17 PRKCI CCNB2 PLA2G4A VOPP1 NEDD4L CCNE2 NUP107 CDH11 HLA-DOB EML4 OCRL
MMP9 ENO1 EEF1E1 TOB1 MARCHF1 L1TD1 STMN1 SLC16A1 SEH1L FERMT1 CPE SLC7A8 CNTNAP2 HLA-DQB2 TMX1 GCK BCL11B DHCR24 CCR7 RPA3 FASN MEP1A ANKS1B ATP2A3 CCNA2
TRMT5 CYBB AP1AR FYB1 SERPINE2 CBX3 IMPA2 TMT1A DGKZ PRPS2 TSPAN8 FAM162A IFRD2 PDE4D BASP1 SOWAHC ID4 CBR4 EIF5A NEMP1 DCK RCN2 CA4 SEMA3C IL7
CNN2 RAP2A AMD1 NDNF TMEM106C KLF1 G3BP1 ATP8A1 EREG SFPQ ANO10 MCTP1 CD48 TMPO SLC22A4 PRG2 SLAMF8 POU5F1P3 C6orf62 ITGBL1 PLGRKT GCA CTNNAL1 CLIC2 ERI2
POU5F1B IL18 NANOG KIF1B KPNA2 AKR7A2 PDIA3 MXRA8 NR3C2 PF4 AOC1 SKIC8 CREBL2 ASB13 LRRC19 HNRNPH3 PKP2 NAAA G3BP2 DSE ERBIN RPS6KA5 TXN DHFR CDC42EP4

Gene list: TRAF1
TNF receptor-associated factor 1. The protein encoded by this gene is a member of the TNF receptor (TNFR) associated factor (TRAF) protein family. TRAF proteins associate with, and mediate the signal transduction from various receptors of the TNFR superfamily. This protein and TRAF2 form a heterodimeric complex, which is required for TNF-alpha-mediated activation of MAPK8/JNK and NF-kappaB. The protein complex formed by this protein and TRAF2 also interacts with inhibitor-of-apoptosis proteins (IAPs), and thus mediates the anti-apoptotic signals from TNF receptors. The expression of this protein can be induced by Epstein-Barr virus (EBV). EBV infection membrane protein 1 (LMP1) is found to interact with this and other TRAF proteins; this interaction is thought to link LMP1-mediated B lymphocyte transformation to the signal transduction from TNFR family receptors. Three transcript variants encoding two different isoforms have been found for this gene. [provided by RefSeq, Jul 2010] (NCBI Entrez Gene Database, 7185)
Link: https://ncbi.nlm.nih.gov/gene/7185
